Organism: Homo sapiens
Source: Harmonizome dataset LINCS L1000 CMAP CRISPR Knockout Consensus Signatures
Set type: gene perturbation
Association: gene-gene associations by differential expression of gene A following perturbation of gene B
Measurement: gene expression by L1000 assay

Increased expression (250):
SELENOP, TLR4, CASP2, EIF5A, XIC, TMSB15A, LSM5, NBPF10, CADM1, COL3A1, TIMP3, SRC, CA2, CDH2, PHACTR2, NRN1, TAGLN, MICAL2, BEX1, COL11A1, LOX, F5, LOXL1, FRY, DAPK1,
HS2ST1, ALOX5, CXCL11, BGN, ALCAM, DNAJA3, FBXO11, TDO2, TOX3, ARHGAP29, SRP9, FBN1, F2R, CTSZ, CP, SPARC, CYBB, IFI44L, BTBD3, GSTA1, SLC39A6, DHRS2, DHFR, HOXB6, MS4A4A,
RNF167, BST2, QKI, GBP1, ZNF91, SORL1, F13A1, ANXA10, VCAN, CPB1, ABCC3, COL10A1, KIF14, PDGFC, WT1, MMP2, EREG, HEPH, SOX11, PDIA3, LEPROTL1, SPIN1, MARCHF1, FCER1A, NDNF,
NAA15, TPD52, CCNB1, GASK1B, RAB14, CBX1, CLU, SCGB2A2, MARCKS, CCL8, CPA3, LUM, PBX1, CSRP3, ANO1, PAX6, SLC27A2, H2AZ2, NR2F1, HMGCS2, IKZF1, DPYSL3, LRRC15, OAS2, IQGAP2,
SERPINA1, MSX1, RARRES2, YWHAB, CXCL10, APOH, TSPAN13, ARL6IP1, C1RL, SH3BP4, KCTD5, CST3, GIMAP6, DKK3, TENT5A, COL1A2, COMP, SCARB2, EIF4G1, ADARB1, SLC37A4, MYBL1, ENC1, ST6GALNAC5, OAS3,
POGK, HP, TIA1, ID2, FABP4, PEA15, CSK, VPS72, PAFAH1B1, GUSBP3, SRSF1, HNRNPA3, BLTP2, CEL, ALDOA, IFI44, SDC2, MCOLN1, ASPN, EDNRB, RASA4, ANPEP, MAFB, HMBOX1, CPVL,
HIP1, LMNB1, HNRNPH3, FBLN5, KIF20A, NPY1R, POLR2D, INTS3, AMIGO2, MNDA, DHCR24, USP7, NEDD9, ITGBL1, SULT2A1, MERTK, PIK3R1, C7, NOTCH2, SULT1A1, SYNJ2, SCAMP1, SAP30, NDC80, HELLS,
GOLGA8A, CCR1, GLUL, EGFL6, TTK, SMARCA1, FGL2, IFNAR2, FBP1, EEF1E1, SEMA3C, PTGIS, GANAB, MEOX1, RAD23B, ZNF117, LRCH3, CCNA2, CLEC7A, TARDBP, FCN3, CYFIP1, MAML1, IGFBP1, LYZ,
ADH1B, COL8A1, MEX3D, KANK1, LDLRAD4, CYP2C8, ELP1, TGOLN2, THY1, INPP4A, AADAC, TNFSF4, VCAM1, EPYC, AURKB, MTCL1, APH1A, PLXNC1, RCN2, GLS, RBL2, TAF1D, DENND4B, CCL14, MXRA5,
CLEC4A, E2F3, AHSG, SLCO2B1, FZD6, MAD2L1, TMEM47, HACD3, MBL2, SLC19A1, CDO1, RRS1, POSTN, MAN2A1, C5AR1, MYLK, SOCS5, ERG, LAPTM4B, SAMSN1, C3AR1, HS3ST1, MYH10, SEC16A, HSD17B2

Decreased expression (250):
S100A8, LTF, LCN2, RPS4Y1, CXCL8, KRT15, ROBO1, DES, CDKN1A, ISG20, H2BC5, BAMBI, SLC4A4, POU2AF1, ATF3, S100A9, SCGB2A1, PDZK1IP1, FKBP11, GSTP1, YBX3, CRABP1, DIPK1A, GYPC, EDN3,
VEGFA, LYN, PFKM, GALC, CD79A, SH3TC1, SERPINB4, SERPINE2, PLK1, TPPP3, H1-2, TIMM22, HSPB8, MZB1, S100A7, KRT6A, CXCL5, MUC5B, KLK11, TMC5, JCHAIN, TLK2, PRUNE2, PRAME, PHLDA2,
APOD, KRT6B, HSPA2, ZNF185, FIS1, DPEP1, KRT14, PDLIM4, LXN, PITX1, SYNM, MKNK2, ZFP36, CD177, CDH1, IER2, PPP1R13B, NPEPL1, RGS10, SERPINF1, DYRK3, MME, RTN2, NEU1, ACTG2,
JUNB, SCPEP1, COG7, RCAN1, CALML3, FXYD3, FCGBP, COBL, DENND2D, IGFBP6, SERPINA3, FABP5, XPO7, ITM2C, SVIL, ASRGL1, PRPF4, G0S2, MB, PPP1R15A, IPO13, PRDX4, CYBA, SUPV3L1, BTG2,
TFAP2C, CXCL12, P2RX5, KRT5, KCNJ16, SERPINB3, MMP1, DNAJC15, DNAJB1, ASNS, STC1, P3H2, ZFP36L2, CD79B, CIAO3, FAF1, DDIT3, MYL6B, RELB, PPDPF, SPRR3, MDK, ADM, HBEGF, LAT2,
WFDC2, PARM1, CNN1, CHAC1, HSP90B2P, MPST, NANS, CPM, RAB9A, NDRG1, NVL, OSR2, IKBKE, CCL20, SLC2A3, THAP11, AFF1, APOC2, NOP53, H2AC6, MSLN, KLK10, NXN, THPO, CD27,
RHCG, MCAM, SPRY4, TNFAIP3, SPIB, EYA2, DNAJB9, CLEC11A, TG, GULP1, ATF5, GALNT6, ODC1, VLDLR, PLEK2, SLC25A12, CD74, PTGDS, MAP4K4, NR2F2, FLNC, PRODH, NFKBIE, TTN, GREM1,
EMP3, BIN1, ACVR1B, PDCD4, NARF, OLFM4, SLC1A5, CNTN1, IER5, MKNK1, IDH2, XBP1, MAL, CCL5, IGFBP4, BCL11A, OPHN1, FGFBP1, CXCL1, ASS1, MITF, CAVIN3, EEF1A2, FAIM2, SSR4,
MUC4, HERPUD1, CLDN4, STEAP1, ID3, OVGP1, UROS, PI3, ADAMTS1, VWA5A, TMEM255A, TSPAN1, NINJ1, F12, SPRR2B, TOB1, CTBP2, MAOA, TFPI2, SERPINB1, MMP9, TNNC2, CLDN8, TEX10, CHRNA3,
HTATIP2, GUCA2A, IL2RG, AVPI1, IER3, RRAS, OCA2, HOMER2, CDKN1C, NR4A1, SFRP1, CEACAM7, LAD1, AK1, JUN, PLLP, BMP7, PACSIN3, CDH3, GADD45A, PADI2, KIAA0930, CD38, ABCB1, KRT13

Set: GJA3
gap junction protein, alpha 3, 46kDa. The protein encoded by this gene is a connexin and is a component of lens fiber gap junctions. Defects in this gene are a cause of zonular pulverulent cataract type 3 (CZP3). [provided by RefSeq, Jan 2010] (NCBI Entrez Gene Database, 2700)
Link: https://ncbi.nlm.nih.gov/gene/2700
